Screen: Cell-essential genes in NCI-H460
Species: Homo sapiens
Database: BioGRID ORCS
Description: To identify gene hits at an FDR < 0.05, ORCS estimated FDRs for the CERES Avana dataset using customized gold-standard positive and negative sets of genes. The custom positive set included genes essential in at least 90% of cell lines in both the CERES Avana dataset (PMID:29083409) and the 10 lines included in Bertomeu et al. (PMID:29038160). The custom negative set included genes essential in zero cell lines from one of the two datasets and in <=10% of the other dataset.
Cells: NCI-H460 (Large Cell Lung Cancer Cell Line)
Setup: Timecourse, 21 Days
Phenotype: cell proliferation
Library: Avana (CRISPRn, knockout, Cas9)
Format: Pool, negative selection
Genes scored: 17670
Analysis: CERES
Hit criterion: Score.2 (FDR) < 0.05
Study: Meyers RM (2017), PMID 29083409

Hits (1821):
RAN, RPS11, PSMD7, EEF2, MMS22L, VPS25, POLR2L, SNRNP200, DYNLRB1, CDC45, SNRPD1, PSMB3, SARS1, TBC1D3C, RUVBL1, RPL4, RPS20, RRM2, CHAF1B, GINS2, AIRIM, POLD3, LSM2, DBR1, RPS6,
SS18L2, CDK7, RPL37, POLR2B, PSMA1, PCNA, RFC3, COPG1, WDR43, DPAGT1, TRMT112, BUB3, DDB1, RPL12, CDCA8, POP5, POLR3A, RUVBL2, PPWD1, ESPL1, WDR82, PSMD14, RPL23, NIP7, POLR1C,
RPL18, NCBP2, TBC1D3H, PSMA6, AARS1, WDR18, CCT3, RBM22, ANKLE2, SBDS, CNOT3, YARS1, CDC123, EXOSC8, DONSON, HAUS1, PSMA3, PRPF19, NOL6, SF3B4, MED30, UTP4, DDX49, SMU1, MASTL,
WEE1, COPB1, POLR2E, PHF5A, RPL11, SF3B3, RNGTT, CLNS1A, FARSB, RRM1, LRR1, INTS11, PDCD2, PSMA5, EIF2S1, XAB2, KARS1, SNRPF, ATP6V1B2, NARS1, SNRPD2, ANAPC11, KPNB1, MAK16, CDK1,
RPL10A, TOMM22, SRSF7, LTO1, RPL24, RPL9, SAE1, MED8, RPS16, SNRPB, CDC27, NAA50, PDCD11, TAF1C, PAFAH1B1, RPL8, RPS29, HNRNPK, PRELID1, PLK1, NOP2, MCM2, SRSF2, NCAPD3, MCM5,
RPS18, KIF11, FAU, SRSF3, SNRPA1, CHMP2A, COPA, LUC7L3, MTBP, POLR3H, MYC, VCP, LYRM4, RPL7, EXOSC6, RPL27, PELP1, OSGEP, SF3A1, ARL2, SF3A2, EIF3I, RPP21, PDRG1, MARS1,
SPC24, POLR2J, CDC16, DNAJC17, TINF2, ALDOA, POLR3K, BRF2, PRPF31, GINS1, TXNL4A, SOD1, RPA1, ATP1A1, LSM7, DDX47, PRPF8, SF1, RNPC3, ATP6V1A, CHMP6, PSMB5, RFC2, CCNA2, URB1,
TRNT1, GPN2, COPB2, TOP2A, SNRPE, UBL5, RPL14, ZPR1, NEDD1, ETF1, BIRC5, TOMM40, NACA, RPS24, NUDT21, XRCC6, TCP1, SUPT6H, NMD3, COPS5, SUPT5H, SNRNP25, HSPA9, RPS13, RPAP1,
MDN1, POLE2, NCAPG, RPL3, FBL, POLR2I, TAMM41, CSNK2B, UBE2M, SFPQ, RPAIN, PRC1, CCT4, TSR1, SF3B5, HYOU1, BUB1B, POLR2A, CDC20, SRBD1, PSMB4, CLP1, RPL31, RPA2, NDC80,
RAD9A, MIS18A, WDR74, MED11, CENPN, CDC5L, TTC27, CPSF4, TBCB, LONP1, ELP6, DDX41, SRSF11, SAP30BP, RSL24D1, CHMP5, PUF60, NCAPG2, CIAO3, RPS8, UTP15, POLR1A, ORC6, TONSL, RABGGTB,
THOC7, DAD1, ACTL6A, DTL, ELOB, RACK1, POLR2K, NUP93, CARS1, PSMD13, CFAP298, BUD23, EIF3B, TIMELESS, SEC13, INTS3, NOP58, DUT, RPL27A, CDC7, EIF4A1, SYS1, CAPZB, BUD31, DHX33,
RAE1, SPC25, U2AF2, NOP56, NOL10, PRPF38A, EXOSC10, U2AF1, PMPCB, TUBB, NFS1, PSMA2, DDX56, POLR3B, ATP6V0C, MED17, RPS9, SNAPC5, RACGAP1, CDC6, TRAPPC3, RMP64, IK, DHX37, RPL5,
EIF1AD, CRNKL1, PSMG4, UBTF, RPS19, MCM4, SRP14, HAUS5, CPSF1, XRN2, DCTN5, SLC39A7, PFDN2, RPL18A, GEMIN5, PPP1R8, POLD1, DHDDS, EIF3D, DDX55, PPP1R2, NEDD8, TARS1, EIF3G, CENPW,
NELFB, RTCB, NUP85, MTOR, RPLP2, ECT2, EIF3A, YJU2, THAP1, SF3A3, CHEK1, PSMA7, SAP18, VPS41, RPL19, SNAPC1, SEC61A1, ZNHIT2, EXOSC4, TTI2, WBP11, NOC3L, ZMAT2, RPS15A, KIF23,
PCBP1, DCLRE1B, MCM7, SCAP, RNMT, TAF6, EIF5, ISCU, NFYC, MAD2L2, DYNC1I2, NOP10, PSMB6, TMED7, PWP2, QARS1, TOPBP1, WDR1, SSRP1, PRPF6, ELP3, MTREX, RPS3, WDR75, SASS6,
ALG11, GPN1, RPLP0, NOL9, ACTR8, TUBG1, COPS6, CHAF1A, RPS28, DDX54, CDC37, H3C15, CENATAC, H2BC11, RBM25, UBE2I, ELP5, PPP4C, CTCF, SENP6, SNW1, RPL35, CRCP, FNTB, FBXO5,
NIFK, RABGGTA, RCC1, DDX10, PSMD4, SMG1, RBM14, PHB1, UFD1, AFG2B, PABPN1, GTF2B, WDR3, NUS1, RPL32, RPS27A, SNAPC3, UBA2, ARIH1, POLR2C, TRAIP, SMC2, PSMB2, DYNC1H1, RBM39,
KIN, GUK1, NOB1, POLR2D, DHX8, IMP4, SYMPK, ARMC7, PRMT1, SNRNP70, IMP3, INTS5, SF3B1, PSMD6, CHERP, XPO1, TRAPPC1, CDT1, NLE1, DHX15, RPA3, HNRNPM, AURKB, TIMM10, GNL2,
GPN3, PRELID3B, TRIAP1, PAK1IP1, CHCHD4, RPS17, ZBTB11, INTS1, CIAO1, ELL, CACTIN, C3orf38, TUBGCP2, RPP40, PRPF38B, GGPS1, GSPT1, CDK9, RAD21, UTP3, NUP43, RPL7A, POLE, PPP2R1A, USP5,
COPE, ZNG1B, DMAP1, VHL, RBM8A, PCBP2, WDR77, EIF3E, NAA15, VARS1, HEATR1, ELP1, ACTR1A, CSTF1, BYSL, SNRNP35, SDE2, BMS1, PSMA4, PSMC3, RRS1, CWC22, GTF2E1, PRIM1, INCENP,
POLR3F, SSU72, SF3B2, RPL36, NRDE2, CIAO2B, ALG2, PHB2, TRRAP, TERF2, TMEM258, INTS9, ERH, TUT1, SNRPG, PSMC5, HSPE1, SPOUT1, RPS14, PMPCA, HINFP, EBNA1BP2, ANAPC2, RRP12, RPL37A,
GTF3A, EIF3CL, TMA16, SNRPC, ALG1, DNAAF10, USP36, MVK, RPS25, RFT1, CLTC, ILF2, PMF1, BORA, HNRNPH1, CENPK, XRCC3, AFG3L2, TUBGCP3, NOP16, CDC23, LETM1, CHD4, SNRPD3, UBE2N,
TXN, MED4, GRWD1, PCF11, TRAPPC4, RPS12, NSF, PPP1R10, SGO1, RPN1, PFDN6, WARS1, PLRG1, NCAPD2, DHPS, INTS4, CKAP5, DTYMK, SMC4, HARS1, RPL17, RSL1D1, SRP72, ZMAT5, CENPA,
UTP20, SART3, GPS1, YKT6, SNU13, EIF2B1, ILF3, HNRNPC, KRI1, POLR2F, ECD, SMC3, EXOSC2, CDCA5, NVL, U2SURP, EIF3M, WDR55, NAPG, SRP54, CUL2, RTTN, PPAN, PSMD3, NUF2,
RPL13, GTPBP4, TANGO6, MIS18BP1, DDX42, RBM17, RBBP6, HSPD1, IARS1, GRPEL1, FOXD4, ESF1, SEH1L, CSE1L, PKMYT1, VPS28, CNIH4, SEC61G, CDAN1, SLU7, PPA1, WNK1, KRAS, ATP2A2, CCDC86,
NAT10, KANSL3, NCBP1, BANP, UBE2D3, SYF2, TRAPPC8, COPZ1, MCM3AP, ISY1, NUP62, MNAT1, SON, NCAPH2, EFTUD2, GTF2A2, RPS3A, PELO, DDX11, BRIX1, LSM8, RRP1, COG3, POLR2H, PAF1,
DARS1, PRMT5, ARCN1, IPO7, GINS4, THOC5, IPO11, DDX51, ATP6V0B, AURKA, YRDC, PES1, POLR1H, JAZF1, GAPDH, SHQ1, UBA3, GARS1, DDX23, RPAP2, EIF2B2, ATP6V1F, RIOK1, DNAJC9, GEMIN6,
CDC40, MED26, SNAPC2, NPLOC4, GINS3, NR2C2AP, PCID2, FARSA, EXOSC5, ZNF830, CCT5, CCT2, RBBP8, NUDC, DNM2, NUTF2, RAD17, TUBGCP4, KRR1, PYROXD1, TOP3A, SNF8, ATP6V1G1, LSG1, ABCE1,
MRTO4, CDIPT, HNRNPL, TPI1, RPTOR, NOP9, SART1, PPIL4, DDX27, RPF2, METTL16, TUBGCP5, TNPO3, ANKRD20A2P, UQCRH, UPF1, MCM6, TBCC, ESS2, URI1, PSMD1, CMPK1, PAXBP1, USP7, TERF1,
NAPA, ROMO1, YARS2, TBL3, COPS3, TRAPPC11, UBR4, SBNO1, TICRR, PSMD2, WDR73, POLR2G, KTI12, HNRNPU, HSPA5, SRSF1, NUP88, RRP7A, WDR46, MMS19, EEF1A1, FCF1, OIP5, ANAPC4, RPF1,
MARS2, TARDBP, PPP1R12A, IPO13, TPX2, RPP14, ALG14, WDHD1, ABCF1, DNAJC11, POTEG, TGS1, BOP1, EIF2B3, GTF2H4, TAF10, TSEN2, DHX36, PLK4, PDCD5, RRN3, POLR1E, RBM19, LSM3, WDR12,
FIP1L1, CTDP1, PPP1R7, PRPF4, RPL30, DNM1L, CTNNBL1, HEMK2, MOCS3, PSMG1, NXF1, PAM16, PABPC1, NOC4L, PNKP, NOP14, COPS8, USPL1, OR4F4, TIMM29, RBBP5, RPS5, SMN2, MPHOSPH10, RPL38,
SMG6, DPH3, MICOS10, FDXR, ZC3H18, PTPMT1, PPP1R15B, MRPL21, MSTO1, GGTLC2, RPP30, SCFD1, CPSF3, FMC1-LUC7L2, ANAPC13, NRBP1, COPS4, XPO5, UBA52, SNRNP27, MAD2L1, DCTN6, MRPS21, GALP, EIF6,
ACTR6, SKA3, PSMB1, STX18, CCT8, CCNH, BUD13, PTPN23, RCL1, THOC1, NELFA, RBBP4, IARS2, METTL14, BANF1, PSMG3, IPO5, C19orf53, PPP2CA, AFG2A, ATP5F1B, PRPF3, EIF4G2, RPLP1, OR11H1,
CINP, IPO9, NUP133, ZNHIT3, TFIP11, CMTR1, STX5, TAF5, TSPYL5, RFC5, UTP18, SLC7A6OS, SRRM1, RIOK2, PLA2G10, EIF4A3, HSCB, TTK, TICAM2, SNIP1, RPL34, NUP107, ATP5F1D, WDR24, KRTAP4-2,
SACM1L, RPL23A, NDUFAB1, GNL3, CPSF2, SRFBP1, MFAP1, NRF1, ZNF574, CHMP4B, PTPA, MDM2, CSTF3, RBM48, MEPCE, CTR9, LSM4, VPS13D, ATP5F1C, PTBP1, NDOR1, RANGAP1, MRGBP, GTF2F2, CCND1,
NUDT4, TEN1, URM1, H3C13, MRPL4, H2BC13, PRPF40A, MED28, UFM1, NPAT, TMX2, PPP6C, RPN2, AHCTF1, RNPS1, DIS3, DDX5, SNAPC4, UPF2, EIF3H, MED22, SRCAP, WDR5, SCD, MED6,
TAF8, SLC35B1, PGS1, TAF2, ATR, CFLAR, ELP2, SUMO2, EIF5A, CEP131, CCAR1, EP400, TTC4, TBCA, PKM, RPS2, SURF6, AQP7, EXOSC7, FEN1, EIF4E, EPRS1, NSA2, BDP1, MRPL57,
PPIH, GTF2H1, SUGP1, ST20-MTHFS, NOM1, YJU2B, MVD, PWP1, MED21, VIRMA, NUP98, RPS15, RFC4, NOTCH2NLA, TSG101, ANAPC1, NUMA1, SEM1, CCS, SMG5, GNB1L, CTU2, ARFRP1, COASY, RAD51,
REV3L, PHAX, TTF2, ICE2, SOCS3, CIAPIN1, LCE1C, YBX1, NUP160, DDX24, MED9, EIF3F, GET3, LSM6, TSEN54, CUL1, PSMC6, SPDL1, CWF19L2, ZNF407, TTI1, OR1D2, NOP53, DOHH, PFDN1,
MCM3, CHORDC1, ISG20L2, RPL6, DDX18, KAT8, YEATS4, PPIE, TBCD, NHP2, SIN3A, SMNDC1, POLR1B, VPS33A, POLA2, AGAP6, POLR1F, TRA2B, TLN1, TPT1, TIMM44, RBM28, POLR3E, SMARCB1, TUBA1C,
SPCS2, TEDC1, NAE1, CCT6A, KLC2, ZNF492, TAF7, POP1, GOSR2, VMA22, CCNL1, ERCC2, KRABD5, CDK2, VPS18, ZC3H8, FNTA, LENG8, UBAP1, BRF1, PPARGC1B, ATP5ME, TOMM20, FAM86B1, RPL41,
SETD1A, NAA25, CEP43, BRD4, JMJD6, DDX20, PREB, NUP205, RBMXL1, SPCS3, PSMB7, GTF2A1, DNAJC8, SUPT16H, RAD51D, TTC1, NCAPH, RPL15, H2BC6, MED18, HMGCS1, PSMC4, DNAJA3, LAMTOR3, MBTPS1,
ANKRD49, EEF1G, METTL1, TSEN34, HYPK, NFE2L2, ATP5F1E, PPP1R11, ELAC2, DCTN3, SUPV3L1, THOC3, POP7, GTF3C6, HDAC3, NAF1, CDC73, CFDP1, ANAPC15, GJA3, ADAT2, ANAPC5, NOL12, MYO1H, SF3B6,
ANLN, SKIC8, GOLGA6L1, LTV1, CEP192, CENPT, TOP1, PSMG2, SOD2, RPL26, AHCY, EMC3, NUP214, INTS7, NOL8, ACTR2, LAMTOR4, SNRPB2, ARF4, SRPRB, UBA5, RARS2, KAT5, CHMP7, NOC2L,
INS, RTF2, MAT2A, EIF2B5, CYCS, ZNF253, MYH9, UTP23, PSMF1, ELOA3BP, GLMN, TEX10, DDOST, ATF4, VEZT, MRPL27, EWSR1, NUP155, STN1, NUCB1, STAT5A, RTRAF, POLD2, LAMTOR1, BUB1,
MLST8, MRPL12, METAP2, PIK3C3, CCDC174, EXOSC9, PSMD8, TMSB10, NUP153, PDAP1, BCLAF1, ZBTB35, PSMC1, NASP, EIF2B4, PSMD11, NOL7, TELO2, ATP5MF, RNASEH2C, MRPL33, RNF20, HIRA, RUMY2, AQR,
GMPS, TNNT2, NAA35, SNUPN, GET1, RGPD6, DOLK, XRCC2, TP53RK, PPIL2, TRAPPC5, EXOSC3, CCNB1, RRP15, MRPS23, GCN1, THAP11, CDK11A, CAP1, ZNF207, PPIA, CFL1, 729574, CSNK1A1, FAM32A,
SFSWAP, SNRNP48, LARS1, HGS, PYM1, CHCHD1, TSLIG3B, ATP6V1H, EIF4G1, BRAT1, CCDC59, HUS1, ZNG1C, FAM25G, NFYB, HSD17B12, TXNL4B, YEATS2, UTP11, MAGOH, PI4KA, INTS13, PGD, NUCLEOLIN, MYBBP1A,
ICE1, RANBP2, PSMC2, MCMBP, ARGLU1, RPS23, DCTN2, SERBP1, GSDMA, DDX1, RPL28, UBE2L3, NHLRC2, DDX21, LINC03124, NUDCD3, SRP19, RPE, SRSF10, HAUS6, MRPL18, MED29, ZNF335, MRPL49, POLR3C,
TARS2, EMC7, MTPAP, MED20, INTS8, MRPS16, PSME1, SKP2, TIMM23, METTL3, TPR, PDCD6, AK6, CCNK, RPP38, IFITM3, BRCA1, TUBD1, RNF8, H2AC4, DENR, BRCA2, WDR7, ZNF559, RPS21,
DDX19A, NUBP2, NKAPD1, PPP4R2, NSMCE3, RFFL, HJURP, OSTC, WDR70, RIC1, THG1L, AKIRIN2, RBAK-RBAKDN, USP39, BARD1, CEBPZ, HCRTR1, ATP6V1E1, DYNLL1, RPL22L1, H2AX, ORC3, KRTAP5-7, USP10, MRPL15,
CHTF8, STIL, MIS12, KCMF1, ENO1, SPDYE1, TFDP1, PNPT1, DR1, PPY, IFITM2, WHAMM, NELFCD, CYP2A13, TRPM7, GEMIN4, H2AZ1, HAUS8, RMI1, GFER, EIF1, COX5A, CNOT1, EFL1, KIF14,
BCAS2, RPL17-C18orf32, BOLA2, TIPIN, CHMP3, FXN, ALG1L1P, SRRT, HAMP, CNN2, KRT10, SDHD, ZNF687, PRKRIP1, DDX19B, RPL36AL, MRPL32, NFRKB, TOE1, LSM5, CLASRP, GEMIN7, XRCC5, LRRC37A3, KANSL2,
UBC, STARD7, NPIPA1, INTS14, MRE11, RBM42, COX6C, RPRD1B, WBP1, ZDHHC17, PSMD12, TRMT5, SNRNP40, TFAM, MYBL2, UXS1, CPOX, METAP1, EMC1, ELOC, MRPL43, GLE1, SEC61B, NBPF3, NUBP1,
TMED8, ADSL, CRIPTO, PHF12, PSD4, RPSA, ATP5PO, PRRC2A, EEF2KMT, EEF1B2, HEATR3, CYB5R4, VMA12, GOLGA8K, CDK6, AASDHPPT, RRP9, AAAS, ZNF763, COX17, GABPA, RPS7, GBF1, POU5F1B, VPS35,
MIOS, RARS1, PNN, NOPCHAP1, ZNF622, TAPT1, RHOQ, TPRKB, ACTR10, NSMCE1, TIMM22, SREBF1, KDM8, SEC63, CFD, IMPDH2, TAF1D, PRAMEF17, ADAT3, COPS2, HNRNPR, HLA-C, TUBA3D, MRPS5, ALYREF,
DHX16, OLFML3, FNBP4, GOLGA6A, HAUS4, RPS27, ATP6V1C1, CCDC78, MED7, MIMS1, SLX9, NOS1AP, AATF, SLC25A10, PRKRA, VMP1, TAF1B, OR5K2, EIF4B, SRSF6, ZBTB17, BORCS8, NDUFB6, MRPL10, EXOSC1,
LRRC37B, FDPS, POLR3D, LSM11, OGFOD1, ZFC3H1, H2BC4, ZNF468, XRCC1, ORC5, TUBE1, HMGCR, ZNHIT6, TRNP1, MRPL45, RPAP3, SUGT1, DDX46, MKRN1, H2BC14, PTCD3, RRAGA, COG2, GSTT2B, OR2T5,
ZNF284, STRIP1, KIF18A, TBC1D3B, ORC1, MRPL34, GTF3C5, BRD2, CLSPN, PALB2, SEC62, CIP2A, CAMLG, RAB6A, DRG1, ATRIP, ZCRB1, MRPL53, GTF2E2, NOL11, GTF3C1, MRPL14, RTF1, SKP1, C16orf86,
ADNP, CENPC, GOLGA8N, TSC22D2, SPDYE2, PDCD6IP, GTF3C2, RPS19BP1, GMNN, COG8, RPL7L1, COG1, PPP1CB, PFDN4, CIT, HAPLN2, DSN1, CPSF6, FTSJ3, RAB26, DHODH, CPAMD8, RBX1, ARGFX, ATL2,
SUCO, ZNF816-ZNF321P, RBIS, NPM1, ZFP69B, NDE1, NDUFAF8, RCC1L, HMGN2, TRIM49C, EPOP, HOXD13, CYC1, TIMM13, E4F1, OTOP1, C9orf78, EARS2, COG4, MOG, PDPK1, SLC25A3, POGZ, CDH5, MRPS6,
SNAP23, MRPL54, PRR5-ARHGAP8, YPEL5, RNF168, VPS37C, WDR25, DCTN4, TSC2, COA7, CHMP1A, GAR1, CDC42, MRPS10, ZW10, MTRNR2L1, BET1, POT1, HSPA14, SGF29, COX7C, ANKRD36, ETFB, LARP1, TRMT61A,
NDUFS5, SRP68, SRP9, OR2T3, GTF2H3, AGAP5, OR4N2, NDC1, CHLSN, CWC25, KLHL11, DPY19L2, ACD, CCDC9, VPS51, COX15, DIMT1, LSM10, KRTAP10-9, CRLS1, C1QBP, TRIT1, NFKBIE, C1D, TMED2,
PLEKHN1, ERCC3, MRPS11, CENPP, TIPRL, AP2S1, CBLN1, TSSK4, ACIN1, FEM1A, INTS2, RSRC2, MRPL39, UNC50, CXCL14, SLC7A5, TUBGCP6, KRT8, ORC4, MTRNR2L8, LCMT1, HAUS3, PARS2, AARS2, DPPA5,
MEX3A, NPB, POP4, POLR1G, STRAP, RNF14, CDC42SE1, CENPS, EAF1, DAXX, ATP5MG, OR1E2, WDR4, OR7A10, IER3IP1, MRPS25, UBQLN4, ZNF236, NUP54, MRPS22, MZT1, BCAR1, ATP5PB, ZNF676, VRK1,
KCNJ4, GTF2H2C, TVP23C, RBM4, HEATR6, CR1L, WTAP, ELP4, CLDND1, YAE1, CENPH, CYP4F11, OGFR, TMEM97, UMPS, CNOT2, VARS2, AAMP, PDCD7, CNOT9, EXOC3, CFAP20, DBF4, OVOL2, CACNB3,
STIMATE-MUSTN1, TFRC, RPUSD3, SCYL1, SDHC, LEMD2, MST1, CKLF-CMTM1, LPA, TADA3, E2F6, SPTLC1, DDX52, MRPL41, LTB4R2, UBXN4, TRAF7, ANKRD11, SRRM2, SIGLEC14, GMPPB, DXO, TUBA1B, PCDHA4, H2AC20,
CPAP, ZNF317, SDC1, SRF, CCP110, SPATA31A6, NPIPB5, USF2, H2BC17, GPR17, MAX, RTEL1, DCAF15, ZNF692, OR4N4, SLC35G3, PALM2AKAP2, GOLGA6B, BTF3, CYS1, SET, MZF1, HOXB13, METTL23, SEC16A,
MRPS34, WDR26, FAM133B, POC1A, MRPL9, INTS6, EXOC7, PRDM10, RAD51C, POLRMT, HSF1, TEX2, CFAP97, ZSCAN20, CRACD, PLGLB2, TUBB8, THAP12, ZCCHC9, COG7, KCNA10, PTMA, MED10, NUFIP1, MRPS27,
PPRC1, MAEA, CHTF18, HSPA13, CPNE7, DDX6, VPS39, MRPL13, GNG13, SYT2, SMUG1, UTP25, PDZK1IP1, PGLS, NDUFB4, UPF3A, MRPS35, ATP5PF, ZC3H3, RGP1, CCL5, USP8, KNL1, UCHL5, WBP4,
MSRB1, VPS37A, UNC45A, CNTNAP1, FANCF, PPIL1, LURAP1L, ANAPC10, MAST3, HSD11B2, ING3, MRPS26, CENPE, BHMT2, DNAJB6, PGAM1, CEP85, DRAP1, HARS2, ADRM1, ARMC5, PEF1, DMRTA2, HMGA1, TMED9,
CA9, KLF7, H2BC21, PFDN5, RASA4, H3-3A, ZNF382, IFT70A, CEP135, CDK10, SMAGP, EMC4, H2AC8, PPP2R3C, PRSS50, DBNDD1, CBX1, KATNB1, USP17L5, ATP6V0D1, BCL2L1
